Organism: Homo sapiens
Source: Enrichr library LINCS L1000 Chem Pert
Set type: genes differentially expressed after treatment with a drug or compound
Resource: https://clue.io/

Up-regulated or higher (121):
- SH3BP5 (SH3 domain binding protein 5)
- IFT122 (intraflagellar transport 122)
- HNRNPH2 (heterogeneous nuclear ribonucleoprotein H2)
- PTPRO (protein tyrosine phosphatase receptor type O)
- HMGXB4 (HMG-box containing 4)
- ADIPOR2 (adiponectin receptor 2)
- ATG9A (autophagy related 9A)
- TRIM13 (tripartite motif containing 13)
- ARHGAP22 (Rho GTPase activating protein 22)
- ABCA6 (ATP binding cassette subfamily A member 6)
- NR3C1 (nuclear receptor subfamily 3 group C member 1)
- CYP2C9 (cytochrome P450 family 2 subfamily C member 9)
- INPP5D (inositol polyphosphate-5-phosphatase D)
- APOE (apolipoprotein E)
- CCDC177 (coiled-coil domain containing 177)
- ZWINT (ZW10 interacting kinetochore protein)
- CAPG (capping actin protein, gelsolin like)
- SRCAP (Snf2 related CREBBP activator protein)
- PKP3 (plakophilin 3)
- NOX4 (NADPH oxidase 4)
- ASCL1 (achaete-scute family bHLH transcription factor 1)
- ACTB (actin beta)
- FAM163A (family with sequence similarity 163 member A)
- DGCR6L (DiGeorge syndrome critical region gene 6 like)
- DPT (dermatopontin)
- MFNG (MFNG O-fucosylpeptide 3-beta-N-acetylglucosaminyltransferase)
- GRIK5 (glutamate ionotropic receptor kainate type subunit 5)
- GDF10 (growth differentiation factor 10)
- ABCF2 (ATP binding cassette subfamily F member 2)
- TDRD3 (tudor domain containing 3)
- DKK3 (dickkopf Wnt signaling pathway inhibitor 3)
- FOXC2 (forkhead box C2)
- NR1H2 (nuclear receptor subfamily 1 group H member 2)
- ETV2 (ETS variant transcription factor 2)
- ITGBL1 (integrin subunit beta like 1)
- GALR2 (galanin receptor 2)
- UBQLN2 (ubiquilin 2)
- ADAMTS7 (ADAM metallopeptidase with thrombospondin type 1 motif 7)
- QKI (QKI, KH domain containing RNA binding)
- TMEM59L (transmembrane protein 59 like)
- PROS1 (protein S)
- PTMA (prothymosin alpha)
- PTGES (prostaglandin E synthase)
- NOSIP (nitric oxide synthase interacting protein)
- DIMT1 (DIM1 rRNA methyltransferase and ribosome maturation factor)
- C2orf72 (chromosome 2 open reading frame 72)
- CA5BP1 (carbonic anhydrase 5B pseudogene 1)
- GOLGA2 (golgin A2)
- DTNA (dystrobrevin alpha)
- OGFRL1 (opioid growth factor receptor like 1)
- HUS1 (HUS1 checkpoint clamp component)
- DHRS9 (dehydrogenase/reductase 9)
- CD40 (CD40 molecule)
- OPRM1 (opioid receptor mu 1)
- IFNW1 (interferon omega 1)
- EIF3B (eukaryotic translation initiation factor 3 subunit B)
- DCAF11 (DDB1 and CUL4 associated factor 11)
- HTR2C (5-hydroxytryptamine receptor 2C)
- NPAT (nuclear protein, coactivator of histone transcription)
- EDEM3 (ER degradation enhancing alpha-mannosidase like protein 3)
- CLN8 (CLN8 transmembrane ER and ERGIC protein)
- ENTPD4 (ectonucleoside triphosphate diphosphohydrolase 4)
- TLE6 (TLE family member 6, subcortical maternal complex member)
- TMT1A (thiol methyltransferase 1A)
- CREB3L1 (cAMP responsive element binding protein 3 like 1)
- KCNJ3 (potassium inwardly rectifying channel subfamily J member 3)
- DYRK2 (dual specificity tyrosine phosphorylation regulated kinase 2)
- CA6 (carbonic anhydrase 6)
- ABCA5 (ATP binding cassette subfamily A member 5)
- APOA1 (apolipoprotein A1)
- ESR1 (estrogen receptor 1)
- ICAM3 (intercellular adhesion molecule 3)
- FERMT2 (FERM domain containing kindlin 2)
- ITGB1 (integrin subunit beta 1)
- NUP214 (nucleoporin 214)
- BDH2 (3-hydroxybutyrate dehydrogenase 2)
- KBTBD2 (kelch repeat and BTB domain containing 2)
- BHLHE40 (basic helix-loop-helix family member e40)
- LMO4 (LIM domain only 4)
- HAVCR1 (hepatitis A virus cellular receptor 1)
- CFH (complement factor H)
- SNHG32 (small nucleolar RNA host gene 32)
- NVL (nuclear VCP like)
- GNL3L (G protein nucleolar 3 like)
- ADCYAP1 (adenylate cyclase activating polypeptide 1)
- GINS2 (GINS complex subunit 2)
- LAMB4 (laminin subunit beta 4)
- COL4A3 (collagen type IV alpha 3 chain)
- CCDC30 (coiled-coil domain containing 30)
- DCTD (dCMP deaminase)
- SND1-IT1 (SND1 intronic transcript 1)
- IL21R (interleukin 21 receptor)
- CAV2 (caveolin 2)
- NFKBIA (NFKB inhibitor alpha)
- PRR14 (proline rich 14)
- DCAF7 (DDB1 and CUL4 associated factor 7)
- ZWILCH (zwilch kinetochore protein)
- BAIAP2 (BAR/IMD domain containing adaptor protein 2)
- NOP14-AS1 (NOP14 antisense RNA 1)
- HTR5A (5-hydroxytryptamine receptor 5A)
- FDFT1 (farnesyl-diphosphate farnesyltransferase 1)
- CALM1 (calmodulin 1)
- ARHGAP19 (Rho GTPase activating protein 19)
- HTR3A (5-hydroxytryptamine receptor 3A)
- ATXN1 (ataxin 1)
- DTX2 (deltex E3 ubiquitin ligase 2)
- CSF3 (colony stimulating factor 3)
- PIN1P1 (peptidylprolyl cis/trans isomerase, NIMA-interacting 1 pseudogene 1)
- FBXO24 (F-box protein 24)
- CNPPD1 (cyclin Pas1/PHO80 domain containing 1)
- CTRB2 (chymotrypsinogen B2)
- NPR1 (natriuretic peptide receptor 1)
- APPBP2 (amyloid beta precursor protein binding protein 2)
- PPP2R3C (protein phosphatase 2 regulatory subunit B''gamma)
- CDKN2A (cyclin dependent kinase inhibitor 2A)
- HIC2 (HIC ZBTB transcriptional repressor 2)
- WSB1 (WD repeat and SOCS box containing 1)
- LEPR (leptin receptor)
- ENDOU (endonuclease, poly(U) specific)
- PPP2R5D (protein phosphatase 2 regulatory subunit B'delta)
- TM9SF2 (transmembrane 9 superfamily member 2)

Down-regulated or lower (186):
DDOST, ARHGDIB, ADAM5, RAB27A, DRD3, GLOD4, COL6A1, ABHD2, C7, GNB3, ASB1, DBP, CLTCL1, GNPDA1, MYL9, CCR4, AP3S2, STXBP2, AGXT, APOC4, CDH18, CAPRIN1, ST3GAL5, CD84, ATP5MJ,
UBE3B, STUB1, CDC42EP3, CABIN1, ATG2B, H2BC5, TNIP1, CIITA, ARRB2, COX7C, ATP9A, DOK4, IFNA2, GNAS, ETF1, CALR, ERG, BRCA2, PSME2, RPL39L, BAD, BTN3A1, ANKLE2, NUSAP1, SATB1,
DTX3, CENPA, H2AZ2, CPA2, AEBP1, CDC25A, CRK, EIF2AK1, COBLL1, ADCY1, GFI1B, SYNE2, ACTR5, TPD52L2, E2F4, STAT5B, CELF1, CDK2, ASGR2, CDKL5, GREM2, PRKACA, DUSP3, ANKRD36BP2, AMD1,
BATF, EML3, RTL10, BCL6, GYPB, AMIGO2, NGRN, GAL3ST1, TAPBPL, HINT1, AMBRA1, FUT2, COLEC11, COA1, ASRGL1, FUS, H4C4, IGHM, HROB, JADE2, GPX7, SNCA, CHRNA4, CD7, YJU2,
CPA4, AMH, COASY, SMNDC1, LAGE3, GPATCH3, C2CD2, CRYBB1, CD86, FERMT2, ACTB, H3-3B, ARHGAP35, HCG4, DBN1, CD33, YRDC, PPP1R13B, ARIH2, ARL1, MNAT1, CAPNS1, ADGRE3, TIMM10B, EED,
ANKRD2, FOLH1, ARMC8, CENPN, CYP1A1, ATG4B, GUCY1A2, RRN3, ATP6V1D, COL5A1, HNRNPC, ALAD, DUS1L, MAPK13, UFM1, GZMA, BMAL1, CYB561D2, MACF1, CA12, ATP7A, JMJD6, ZC2HC1C, AKAP13, DSG2,
PIP4K2B, HGF, FADS1, DEGS1, GABRG2, APAF1, KIFBP, TIMM17B, CHD9, ANKHD1, CES3, AAK1, EFCAB14, OXCT1, DENR, LSR, DAXX, MSH6, FASTKD1, CCDC81, EEF1D, ATM, CLTA, H2AC11, HSPH1,
GRK3, CNNM2, ASTN1, SSTR4, ATP8B4, CIAO3, DNAJC9, ELF5, CBLL1, CAPN2, TXNL4B

Gene list: CPC013 MCF7 24H-s1367-10.0
